Organism: Mus musculus
Source: Enrichr library RNAseq Automatic GEO Signatures Mouse
Set type: genes differentially expressed between conditions of a GEO RNA-seq study

Up-regulated or higher (250):
Acsl5, Aifm1, Alcam, Amd1, Amot, Anapc5, Arhgef6, Armcx2, Armcx3, Arpc1a, Atic, Atp6ap1, Atrx, Bex3, Bgn, Bhlhb9, Bmper, Btf3, CAAA01147332.1, Cacybp, Cad, Cdk16, Cdkl5, Cemip, Chmp1b2,
Chrdl1, Col4a5, Col4a6, Cox7b, Cpe, Cstf2, Cul4b, Ahrr, Dchs2, Ddx21, Dkc1, Dst, Dysf, Ebp, Eda2r, Eef1a1, Eef1b2, Eef1g, Eef2, Eif1ax, Eif2s3x, Eif3b, Eif5a, Elf4, Emd,
Fgd1, Fmr1, Fto, Fubp1, Fundc2, G6pdx, Gid4, Gm10163, Gm10275, Gm15500, Gm4332, Gpc1, Grem1, Hprt1, Hsd17b10, Hspa8, Hspd1, Hspe1, Htatsf1, Huwe1, Ibsp, Ide, Idh3g, Ids, Igbp1,
Igsf8, Impdh2, Irak1, Ivns1abp, Kdm5c, Mpp1, Klf2, Lamp2, Las1l, Lhfpl2, Lrig1, Maged1, Maged2, Magt1, Maoa, Map1b, Mbtps2, Mcm6, Mecp2, Med14, Mest, Met, Mmd, Morf4l2, Msn,
Naa10, Nap1l1, Ndufa1, Ndufb11, Nhp2, Myc, Nolc1, Nono, Nop56, Nop58, Npepl1, Npm1, Npm3, Npnt, Nrp2, Nsa2, Nsg1, Nsun2, Nucleolin, Obsl1, Pabpc1, Pabpc4, Paics, Pak3, Pals2,
Panx3, Pappa2, Pard3b, Parp1, Pdgfa, Pdha1, Pdk3, Pdzd4, Pgk1, Pgrmc1, Phka1, Phospho1, Pitpnm2, Plp2, Plxna3, Plxnb1, Pola1, Prdx1, Prdx4, Prex2, Prpf4b, Prrg1, Ptma, Ptprj, Pus7,
Qdpr, Rab32, Rack1, Ramp1, Ran, Rap2c, Rbbp7, Rbm3, Rlim, Rpl10, Rpl10-ps3, Rpl13, Rpl19, Rpl21, Rpl22l1, Rpl23a, Rpl24, Rpl26, Rpl28-ps1, Rpl3, Rpl31, Rpl32, Rpl35a, Rpl36, Rpl36a,
Rpl37a, Rpl39, Rpl4, Rpl5, Rpl6, Rpl7, Rpl7a, Rpl9, Rplp0, Rplp1, Rplp2, Rps10, Rps12-ps3, Rps15a, Rps18, Rps19, Rps2, Rps20, Rps23-ps1, Rps26, Rps3, Rps3a1, Rps4x, Rps5, Rps6,
Rps6ka3, Rps8, Rps9, Rpsa, Scn3a, Sema3a, Sema3e, Sema6a, Sft2d2, Sgms2, Slc25a5, Slc6a8, Smc1a, Smpd3, Sms, Sod1, Sorcs2, Sox6, Spock2, Ssr4, Stag2, Rp2, Stk39, Taf1, Tceal8,
Tceal9, Tcf7, Thoc2, Timm8a1, Tmeff1, Tmem119, Tmem176b, Tnfrsf11b, Tsr2, Tubb3, Tubb5, Txnip, Uba1, Ubl4a, Ubqln2, Ubqln4, Usp9x, Utp14a, Vma21, Wdr13, Xiap, Zdhhc9, Zfas1, Zfp275, Zfp704

Down-regulated or lower (250):
Ubr5, Smpdl3a, Tbc1d16, Tgfb2, Shc1, Pdlim2, Enpep, Pxk, Zmiz1, Hacd4, Adamts2, Ctsk, Slc1a3, Prnp, Aspn, Pdgfrb, Ogn, Wwtr1, Igf1, Col11a1, Tpm2, Cav1, Rab3il1, Grb10, Mmp14,
Egfr, Tnks, Sesn3, Palld, Cdh26, Agt, Plec, Pcdhgc3, Plxdc2, Nynrin, Cacna1g, Megf6, Fn1, Dact1, Tpm1, Crabp2, Fhl1, Homer2, Ncam1, Plat, Myl9, Ctsb, Bmp1, Fdft1, Extl3,
Frmd6, Zcchc24, Phldb2, Vdr, Fst, Hif1a, Fstl1, Ghr, Ccn3, Pck2, Itpr1, Nedd9, Plod2, Tspan7, Zswim8, Tagln, Sdc2, Ccdc8, Ndrg3, Tm9sf1, Trim35, Glipr2, Klhdc10, Selenok, H1f0,
Nid2, Thbs2, Daam2, Cacna1c, Socs3, Gas6, Cdsn, Abhd2, Edil3, Dkk3, Tsc22d1, Zfp503, Tspan14, Dse, Lgals3, Svil, Maf, Col1a1, Gnao1, Sparc, Col4a1, Notch3, Ednra, Niban1, Atp2b4,
Cald1, Eya1, Sod3, Itm2b, Adgra2, Cpxm2, Actg2, Tmem86a, Megf10, Bcat1, S1pr1, Apod, Laptm4b, Qsox1, Ccdc80, Bglap2, Tnfrsf19, Matn2, Tspan11, Mtss2, Net1, Slc39a14, Tab2, Tmbim6, Col1a2,
Mxra8, Srebf2, Col8a2, Anxa6, Mrc2, Mmp2, Serpine2, Ext1, Lima1, Ddit4l, Dab2, Gas2, Pbxip1, Lbh, Arhgap28, Plagl1, Pld3, Cacnb3, Colec12, Ccnd2, Ppic, Col5a2, Cnn3, Ogdhl, Sorbs2,
Fndc1, Sulf2, Timp3, Srpx2, Acad11, Nrep, Dlg5, Antxr1, Plekhg1, Pmp22, Abi3bp, Ackr4, Gas1, Col4a2, Eln, Matn4, Socs2, Cpq, Slit2, Rnase4, Emp1, Snap47, Sorbs3, Omd, Pdgfra,
Flnb, Farp1, Ttyh3, Enox1, Enho, Col6a2, Itgav, Arhgef40, Col5a3, Gxylt2, Pdzrn3, Fermt2, Ptprg, Myh9, Scara5, Tspan9, Lrp1, Amotl1, Alx4, Col8a1, Igfbp4, Ube2h, Acta2, Vcan, Timp2,
Msrb3, Fbln5, Plxna2, Ccn5, Rtl3, Ngfr, Fbln2, Col15a1, Itgb5, Spp1, Fgfr1, Prss23, Cd248, Lgals1, S100a4, Igfbp5, Tgfbi, Pdk4, Chd3, Lrp5, Htra1, Ptprk, Itga8, Myo6, Tacc1,
Igsf10, Lox, H2-D1, Sphk1, C1qtnf6, Mbnl2, Rora, Col5a1, Col18a1, Trp53inp2, Mtmr6, Col6a1, Nisch, Slc4a7, Flnc, Myl6, Bicc1, Postn, Fbn1, Igsf3, Col3a1, Cyb5r3, Prkar1a, Tgfbr1, Wls

Gene list: Osteoprotection Deletion Factor Rorβ GSE107849 1
Study: GSE107849
